Organism: Homo sapiens
Source: Harmonizome dataset LINCS L1000 CMAP CRISPR Knockout Consensus Signatures
Set type: gene perturbation
Association: gene-gene associations by differential expression of gene A following perturbation of gene B
Measurement: gene expression by L1000 assay

Increased expression (249):
CP, S100P, PLK2, KRT19, NEAT1, HSPA1A, SERPINB2, CFB, PENK, AREG, PEG3, FGG, LCN2, NXN, CXCL10, RHOD, RPS4Y1, EXT1, BIK, S100A14, IGFBP5, MUC5B, MUC16, ATP2A3, BHMT2,
SKIC2, H1-2, DEFB1, AEBP1, PEG10, ABCC5, SSBP2, AZGP1, TAX1BP3, STK38, AMDHD2, AGR2, AKR1C2, EML3, CXCL9, PTK2B, VTCN1, IER5, H2BC12, ASS1, PFKL, KLK11, PLAAT4, QPRT, PLAAT3,
CDKN1A, C2CD2, FTH1, NADK, SCAND1, TPD52L2, PRKAR2B, RTN2, FIS1, SC5D, AKR1C1, CCL19, KRT7, CILP, CRIP1, PROM1, GLUL, KIAA0513, EPHX1, SPRED2, CCL20, STK26, CXCL11, F3, DEPP1,
THY1, STC1, ASNS, CHST2, COL9A2, NDUFB7, HTRA1, MAGEA3, ALB, CTSV, GSTP1, F5, RASGRP1, CTSD, FGFR3, TIMP3, AMBP, GPX3, WASL, DIPK1A, LIMK2, ARPP19, TYMP, IDO1, CPSF4,
AMOTL2, CTSA, ELN, CHIC2, ENC1, SLC2A10, PRKCZ, RCAN2, BST2, ST6GAL1, LDOC1, PERP, DACT1, ULK1, AKR1C3, IPO13, IFI6, NAMPT, PTP4A3, IGF2BP3, PHLDA2, GALE, ACSL1, RHOBTB3, NPEPL1,
IRS1, H2BC5, TSPAN15, CDA, TGFB1, GDPD3, MUC1, COL16A1, NOTCH1, DNAJB14, HIC2, PSME4, INHBB, SLC7A5, MEIS2, RAP2C, NYNRIN, NPM3, NUPR1, SLC38A1, SMAD7, UCP2, THBS4, MAGED1, C4BPB,
SH3BP4, TMPRSS4, CHPF2, ALDH4A1, REC8, MBOAT7, TNFSF9, HSPA6, S100A2, CLEC3B, STC2, PDE4DIP, PRSS8, AKAP8L, IGFBP2, TECR, DKK3, RIPK4, FBLN2, RAMP1, ATG2A, DHRS2, CAPN1, EDN1, ARHGEF18,
NID2, DDX3X, MMD, FST, CDK11A, BSG, DSP, RABGAP1L, TMEM165, PCP4, CHKB, PHTF2, BAX, ABCA2, CDKN2A, ALDH1L1, DDA1, KLK6, FGB, TNNT1, PPL, KLHL2, TMEM259, PDGFRA, COPE,
GAREM1, KLHL21, SLC25A6, POR, RAB5IF, NCDN, RGS2, SLC29A1, ORM1, SNAI2, FGL1, LY6E, MOK, SH3GLB2, GAMT, COXFA4L2, MSMB, YAP1, PSMB9, COMP, APOA2, NCOA2, FADS3, SMG7, KRT14,
CRISPLD2, TFAP2C, PILRB, CSK, HPSE, MICAL1, TGM1, FOXD1, NOS3, NFATC4, TIMM17B, CREB1, EHBP1L1, SOD2, CLU, ANGPTL2, MFGE8, ADSL, RPS27L, TSPAN13, EFEMP1, DGKA, PDZD2, MAEA

Decreased expression (250):
BHLHE41, CXCL14, PRKCA, HPGD, FAR2, NRN1, SPARC, CD200, CTSS, ME2, CXCL5, S100A7, HLA-DRA, HEY1, TNFSF10, LXN, IMPDH2, A2M, NTS, PRKD3, MAP2K6, MXI1, SRGN, MYH11, GAL,
ALCAM, FABP7, FABP4, EDNRB, LAPTM5, NES, MMP12, PPBP, MDFIC, TBL1XR1, CCNF, LYZ, TM6SF1, GRB7, GLIPR1, KRT1, AKAP12, CLEC2B, DAXX, AQP1, ACSL5, FZD6, SRC, RAB13, IFI16,
SRPX, FCGBP, TBX3, SLC39A8, ZNF274, GPM6B, ALOX5AP, ASCL1, LRP4, DCSTAMP, LCP1, ITGA6, ALDH1A2, CPA3, S100A8, GATA2, HBB, RCAN1, RGCC, SOSTDC1, FERMT1, CFDP1, GPA33, ACTG2, CD1A,
ISOC1, PDE4D, TSC22D1, WWTR1, BTNL8, ADAM28, LTA4H, DHTKD1, MPO, DHRS11, AMACR, F13A1, LAMP3, IGF1, MME, FHL1, ESD, KCNN4, SLC2A5, NME4, ABCG2, DPYSL3, IKBKE, USP14, ANKS1B,
CHIT1, UQCRC2, KRT20, ERAP2, MSX1, CYTL1, CD59, SLC16A1, CIAPIN1, ESR1, KDM3A, RNASE6, USH1C, CXCL6, GYPC, THBD, OPHN1, MKNK2, B3GNT2, RNF144A, BANK1, KARS1, BCAT1, CHRNA5, IFITM1,
RAB4A, PWP1, RNASET2, CXCL8, KIF15, RNPS1, BCHE, AKT3, TYRP1, UGT2A3, CCNG1, DIRAS3, PLAUR, SI, WFDC1, CHPT1, TBXA2R, DIAPH2, GBA3, NUDT21, SLC22A4, CCT4, ABCA3, SAMHD1, TBX2,
LTBP1, SLC35A5, BCL2A1, HOXB7, NEDD9, LPP, MMRN1, EDN3, TNC, KRT81, PEBP1, HAT1, LY9, PRKAR2A, LAPTM4B, PDE4B, GNG12, NCAPH, TWF2, ATP6V1D, KIF20A, WSB2, YES1, RRAS2, BMP2,
NCAPD3, ACOX1, RNF128, CLDN8, ACLY, MGP, CHEK2, TMPRSS2, HERPUD1, SCD5, PRR15L, AHCYL1, LRRC19, SORBS1, COX4I1, GNA13, SERBP1, FKBP4, SFTPA2, PLPBP, VSIG4, PLSCR4, RMND1, DLST, RARRES1,
EXOC5, ADD3, ARL6IP5, CALCRL, GALNT12, ABI2, AXIN1, NFIB, RGS10, ITGB3, CAST, HSPA8, WT1, RHOT1, TUBA1A, TCTN2, FCER1A, EML4, HS3ST1, SLC17A1, CRABP1, SIRPG, BLTP2, CD74, TAL1,
ABHD10, PDHX, LRRN3, CAVIN2, RFC2, ACTB, ACP6, KCNJ16, SLC47A1, B4GALT6, APPL1, CHGB, DCUN1D1, SULT1B1, COX15, ZMYND11, HSP90B1, NDRG2, B4GALT4, DYRK4, MEF2C, EMP2, CYP4B1, EIF5, CCL14

Gene list: PDHB
pyruvate dehydrogenase (lipoamide) beta. The pyruvate dehydrogenase (PDH) complex is a nuclear-encoded mitochondrial multienzyme complex that catalyzes the overall conversion of pyruvate to acetyl-CoA and carbon dioxide, and provides the primary link between glycolysis and the tricarboxylic acid (TCA) cycle. The PDH complex is composed of multiple copies of three enzymatic components: pyruvate dehydrogenase (E1), dihydrolipoamide acetyltransferase (E2) and lipoamide dehydrogenase (E3). The E1 enzyme is a heterotetramer of two alpha and two beta subunits. This gene encodes the E1 beta subunit. Mutations in this gene are associated with pyruvate dehydrogenase E1-beta deficiency. Alternatively spliced transcript variants have been found for this gene. [provided by RefSeq, Mar 2012] (NCBI Entrez Gene Database, 5162)
Link: https://ncbi.nlm.nih.gov/gene/5162
